# palbociclib_NCI-H2030

Organism: Homo sapiens
Source: Harmonizome dataset Tahoe Therapeutics Tahoe 100M Perturbation Atlas
Set type: drug perturbation
Association: gene-drug perturbation associations by differential expression of gene following drug perturbation
Measurement: gene expression by RNA-seq

palbociclib perturbation in NCI-H2030 cell line (Tahoe Therapeutics)

Increased expression (100):
- PDE4D (phosphodiesterase 4D)
- SAMD4A (sterile alpha motif domain containing 4A)
- IGFBP3 (insulin like growth factor binding protein 3)
- ROBO2 (roundabout guidance receptor 2)
- PM20D1 (peptidase M20 domain containing 1)
- HLA-B (major histocompatibility complex, class I, B)
- SMOC1 (SPARC related modular calcium binding 1)
- FNDC3B (fibronectin type III domain containing 3B)
- PITPNC1 (phosphatidylinositol transfer protein cytoplasmic 1)
- BASP1 (brain abundant membrane attached signal protein 1)
- THSD4 (thrombospondin type 1 domain containing 4)
- GBE1 (1,4-alpha-glucan branching enzyme 1)
- HIVEP2 (HIVEP zinc finger 2)
- CMIP (c-Maf inducing protein)
- KYNU (kynureninase)
- ACTG1 (actin gamma 1)
- TRIO (trio Rho guanine nucleotide exchange factor)
- ARHGAP26 (Rho GTPase activating protein 26)
- HLA-A (major histocompatibility complex, class I, A)
- EGFR (epidermal growth factor receptor)
- SHANK2 (SH3 and multiple ankyrin repeat domains 2)
- ATXN1 (ataxin 1)
- SVIL (supervillin)
- FAM107B (family with sequence similarity 107 member B)
- VPS13B (vacuolar protein sorting 13 homolog B)
- ZSWIM6 (zinc finger SWIM-type containing 6)
- DOCK4 (dedicator of cytokinesis 4)
- DOCK5 (dedicator of cytokinesis 5)
- HSPA8 (heat shock protein family A (Hsp70) member 8)
- PHLDB2 (pleckstrin homology like domain family B member 2)
- AHNAK (AHNAK nucleoprotein)
- LPP (LIM domain containing preferred translocation partner in lipoma)
- TPT1 (tumor protein, translationally-controlled 1)
- PTPRM (protein tyrosine phosphatase receptor type M)
- GLIS3 (GLIS family zinc finger 3)
- EIF1 (eukaryotic translation initiation factor 1)
- GALNT2 (polypeptide N-acetylgalactosaminyltransferase 2)
- UBASH3B (ubiquitin associated and SH3 domain containing B)
- EPAS1 (endothelial PAS domain protein 1)
- SIPA1L1 (signal induced proliferation associated 1 like 1)
- AGAP1 (ArfGAP with GTPase domain, ankyrin repeat and PH domain 1)
- GOLGB1 (golgin B1)
- MYO1E (myosin IE)
- NDRG1 (N-myc downstream regulated 1)
- MYH9 (myosin heavy chain 9)
- NNMT (nicotinamide N-methyltransferase)
- FLNB (filamin B)
- PTPRJ (protein tyrosine phosphatase receptor type J)
- SOD2 (superoxide dismutase 2)
- NEBL (nebulette)
- HLA-C (major histocompatibility complex, class I, C)
- PLOD2 (procollagen-lysine,2-oxoglutarate 5-dioxygenase 2)
- HLA-E (major histocompatibility complex, class I, E)
- MYOF (myoferlin)
- ZBTB20 (zinc finger and BTB domain containing 20)
- P4HB (prolyl 4-hydroxylase subunit beta)
- SMAD3 (SMAD family member 3)
- ARIH1 (ariadne RBR E3 ubiquitin protein ligase 1)
- FGA (fibrinogen alpha chain)
- MGAT5 (alpha-1,6-mannosylglycoprotein 6-beta-N-acetylglucosaminyltransferase)
- NTN4 (netrin 4)
- OSMR (oncostatin M receptor)
- ASPH (aspartate beta-hydroxylase)
- CYTH1 (cytohesin 1)
- RNF213 (ring finger protein 213)
- EXOC6B (exocyst complex component 6B)
- PLEC (plectin)
- CTBP2 (C-terminal binding protein 2)
- EXT1 (exostosin glycosyltransferase 1)
- FMNL2 (formin like 2)
- CUX1 (cut like homeobox 1)
- EFNA5 (ephrin A5)
- FOS (Fos proto-oncogene, AP-1 transcription factor subunit)
- IMMP2L (inner mitochondrial membrane peptidase subunit 2)
- PDE10A (phosphodiesterase 10A)
- ANKRD11 (ankyrin repeat domain 11)
- KIAA0319 (KIAA0319)
- ABTB2 (ankyrin repeat and BTB domain containing 2)
- DST (dystonin)
- INTS6 (integrator complex subunit 6)
- CRIM1 (cysteine rich transmembrane BMP regulator 1)
- CYP24A1 (cytochrome P450 family 24 subfamily A member 1)
- VCL (vinculin)
- SRRM2 (serine/arginine repetitive matrix 2)
- FLNA (filamin A)
- ZFHX3 (zinc finger homeobox 3)
- TPM1 (tropomyosin 1)
- TTC28 (tetratricopeptide repeat domain 28)
- EFNA1 (ephrin A1)
- DYNC1H1 (dynein cytoplasmic 1 heavy chain 1)
- PYGL (glycogen phosphorylase L)
- CCL5 (C-C motif chemokine ligand 5)
- MAML3 (mastermind like transcriptional coactivator 3)
- PFKFB3 (6-phosphofructo-2-kinase/fructose-2,6-biphosphatase 3)
- TBC1D22A (TBC1 domain family member 22A)
- POLR2A (RNA polymerase II subunit A)
- TNS3 (tensin 3)
- AHNAK2 (AHNAK nucleoprotein 2)
- LOXL2 (lysyl oxidase like 2)
- TGFBI (transforming growth factor beta induced)

Decreased expression (100):
- MT2A (metallothionein 2A)
- HSP90AA1 (heat shock protein 90 alpha family class A member 1)
- TMSB10 (thymosin beta 10)
- FTL (ferritin light chain)
- VIM (vimentin)
- PABPC1 (poly(A) binding protein cytoplasmic 1)
- TFPI2 (tissue factor pathway inhibitor 2)
- TXNRD1 (thioredoxin reductase 1)
- PTMA (prothymosin alpha)
- TOP2A (DNA topoisomerase II alpha)
- HSP90AB1 (heat shock protein 90 alpha family class B member 1)
- HSPA5 (heat shock protein family A (Hsp70) member 5)
- RTN4 (reticulon 4)
- GAPDH (glyceraldehyde-3-phosphate dehydrogenase)
- HSP90B1 (heat shock protein 90 beta family member 1)
- PFN1 (profilin 1)
- POTEF (POTE ankyrin domain family member F)
- HMGA1 (high mobility group AT-hook 1)
- PFDN2 (prefoldin subunit 2)
- YBX1 (Y-box binding protein 1)
- RPLP1 (ribosomal protein lateral stalk subunit P1)
- SLC2A3 (solute carrier family 2 member 3)
- SLC38A1 (solute carrier family 38 member 1)
- WDR43 (WD repeat domain 43)
- IGF2 (insulin like growth factor 2)
- RPLP0 (ribosomal protein lateral stalk subunit P0)
- RBM25 (RNA binding motif protein 25)
- NQO1 (NAD(P)H quinone dehydrogenase 1)
- NOP58 (NOP58 ribonucleoprotein)
- RPL19 (ribosomal protein L19)
- LANCL1 (LanC like glutathione S-transferase 1)
- USP3 (ubiquitin specific peptidase 3)
- ZNF207 (zinc finger protein 207)
- MAP1LC3B (microtubule associated protein 1 light chain 3 beta)
- FTH1 (ferritin heavy chain 1)
- YBX3 (Y-box binding protein 3)
- RAD21 (RAD21 cohesin complex component)
- ITGB1 (integrin subunit beta 1)
- KIF5B (kinesin family member 5B)
- RPL23 (ribosomal protein L23)
- RPS19 (ribosomal protein S19)
- CALM2 (calmodulin 2)
- RRM2 (ribonucleotide reductase regulatory subunit M2)
- PAWR (pro-apoptotic WT1 regulator)
- RBM39 (RNA binding motif protein 39)
- PSMD14 (proteasome 26S subunit, non-ATPase 14)
- PRKDC (protein kinase, DNA-activated, catalytic subunit)
- TMEM123 (transmembrane protein 123)
- TPX2 (TPX2 microtubule nucleation factor)
- MIS18BP1 (MIS18 binding protein 1)
- CCNL1 (cyclin L1)
- PPP3CA (protein phosphatase 3 catalytic subunit alpha)
- AP2B1 (adaptor related protein complex 2 subunit beta 1)
- NUCKS1 (nuclear casein kinase and cyclin dependent kinase substrate 1)
- ECT2 (epithelial cell transforming 2)
- SLC38A2 (solute carrier family 38 member 2)
- ANLN (anillin, actin binding protein)
- HMGB1 (high mobility group box 1)
- HSPD1 (heat shock protein family D (Hsp60) member 1)
- KHDC4 (KH domain containing 4, pre-mRNA splicing factor)
- NPM1 (nucleophosmin 1)
- RPL7 (ribosomal protein L7)
- RPL36 (ribosomal protein L36)
- PA2G4 (proliferation-associated 2G4)
- CYRIB (CYFIP related Rac1 interactor B)
- EIF4A1 (eukaryotic translation initiation factor 4A1)
- CHN1 (chimerin 1)
- TUBA1B (tubulin alpha 1b)
- CCT5 (chaperonin containing TCP1 subunit 5)
- CITED2 (Cbp/p300 interacting transactivator with ED-rich tail 2)
- PHLDA1 (pleckstrin homology like domain family A member 1)
- SYNCRIP (synaptotagmin binding cytoplasmic RNA interacting protein)
- NUP58 (nucleoporin 58)
- TAF1D (TATA-box binding protein associated factor, RNA polymerase I subunit D)
- MKI67 (marker of proliferation Ki-67)
- KPNB1 (karyopherin subunit beta 1)
- CENPF (centromere protein F)
- VEZT (vezatin, adherens junctions transmembrane protein)
- PKM (pyruvate kinase M1/2)
- DHX15 (DEAH-box helicase 15)
- PDIA6 (protein disulfide isomerase family A member 6)
- ANKRD28 (ankyrin repeat domain 28)
- WBP11 (WW domain binding protein 11)
- RHEB (Ras homolog, mTORC1 binding)
- SEPTIN7 (septin 7)
- BHLHE40 (basic helix-loop-helix family member e40)
- ZNF292 (zinc finger protein 292)
- TFG (trafficking from ER to golgi regulator)
- MTF2 (metal response element binding transcription factor 2)
- PSMA7 (proteasome 20S subunit alpha 7)
- PPP2R2A (protein phosphatase 2 regulatory subunit Balpha)
- PCBP2 (poly(rC) binding protein 2)
- EIF3H (eukaryotic translation initiation factor 3 subunit H)
- HNRNPA2B1 (heterogeneous nuclear ribonucleoprotein A2/B1)
- CAPZA2 (capping actin protein of muscle Z-line subunit alpha 2)
- RBPJ (recombination signal binding protein for immunoglobulin kappa J region)
- RPL8 (ribosomal protein L8)
- RPS5 (ribosomal protein S5)
- ERBIN (erbb2 interacting protein)
- ATP5F1B (ATP synthase F1 subunit beta)
